Set: tanespimycin-1064
Species: Homo sapiens
Database: Harmonizome dataset CMAP Signatures of Differentially Expressed Genes for Small Molecules
Set type: small molecule perturbation
Association: gene-small molecule associations by differential expression of gene following small molecule perturbation
Measurement: gene expression by microarray

Increased expression (99):
ABHD4, AHSA1, ALOX12P2, ASNS, ATP11A, AZI2, BAG2, BAG3, BET1, BRF2, CACFD1, CAP2, CASP7, CCNG2, CDC42BPA, CHORDC1, CREB3L2, CRELD2, CSRP2, DDIT3, DDIT4, DHRS2, DIDO1, DNAJA1, DNAJB1,
DNAJB4, DNAJB9, DNAJC12, DNAJC3, EDEM1, EDEM2, ENTPD7, FKBP14, FNDC3B, GADD45A, GFPT1, GLRX, HERPUD1, HMGCS1, HMOX1, HSD17B7, HSP90B1, HSPA13, HSPA1A, HSPA4L, HSPA5, HSPA6, HSPH1, HTATIP2, HYOU1,
KCNK15, KYAT1, LDLR, LMAN1, LPIN1, MANF, MBNL2, MLLT11, MT1G, NAP1L2, P4HA2, PDIA4, PLA2G3, PPID, PPM1A, PPM1E, RAB8B, RABGGTB, RNF216, RNF6, RRBP1, SDF2L1, SEC24D, SEL1L, SENP6,
SERPINH1, SGK1, SH3BGR, SLC1A4, SLC5A3, SLC7A1, SLC7A11, SMCO4, SNX3, ST3GAL5, STYK1, TDRD3, TES, TMEM50B, TPP1, TRIM2, TSPYL2, ULBP2, UNKL, WIPI1, ZNF165, ZNF227, ZNF614, ZNF778

Decreased expression (100):
- ACKR3 (atypical chemokine receptor 3)
- ACYP1 (acylphosphatase 1)
- ANAPC2 (anaphase promoting complex subunit 2)
- AOPEP (aminopeptidase O (putative))
- ARHGAP12 (Rho GTPase activating protein 12)
- ARHGEF5 (Rho guanine nucleotide exchange factor 5)
- ATG2A (autophagy related 2A)
- BAZ1A (bromodomain adjacent to zinc finger domain 1A)
- BFAR (bifunctional apoptosis regulator)
- BTBD3 (BTB domain containing 3)
- CARS2 (cysteinyl-tRNA synthetase 2, mitochondrial)
- CDC45 (cell division cycle 45)
- CDT1 (chromatin licensing and DNA replication factor 1)
- CRIPT (CXXC repeat containing interactor of PDZ3 domain)
- CSTF3 (cleavage stimulation factor subunit 3)
- CWF19L1 (CWF19 like cell cycle control factor 1)
- DBNDD1 (dysbindin domain containing 1)
- DDX31 (DEAD-box helicase 31)
- DECR2 (2,4-dienoyl-CoA reductase 2)
- DENND4B (DENN domain containing 4B)
- DNMT3B (DNA methyltransferase 3 beta)
- EFNA1 (ephrin A1)
- EGR3 (early growth response 3)
- ELF3 (E74 like ETS transcription factor 3)
- ERF (ETS2 repressor factor)
- ESRP2 (epithelial splicing regulatory protein 2)
- EVL (Enah/Vasp-like)
- FABP5 (fatty acid binding protein 5)
- FAM30A (family with sequence similarity 30 member A)
- FOXC1 (forkhead box C1)
- GALNS (galactosamine (N-acetyl)-6-sulfatase)
- GRWD1 (glutamate rich WD repeat containing 1)
- HINFP (histone H4 transcription factor)
- ID1 (inhibitor of DNA binding 1)
- IER2 (immediate early response 2)
- IRX5 (iroquois homeobox 5)
- KLF10 (KLF transcription factor 10)
- KLHL27 (kelch like family member 27)
- LAMA5 (laminin subunit alpha 5)
- LDAF1 (lipid droplet assembly factor 1)
- LMNB2 (lamin B2)
- LRFN4 (leucine rich repeat and fibronectin type III domain containing 4)
- LSM2 (LSM2 homolog, U6 small nuclear RNA and mRNA degradation associated)
- MCAT (malonyl-CoA-acyl carrier protein transacylase)
- MCM9 (minichromosome maintenance 9 homologous recombination repair factor)
- MKNK1 (MAPK interacting serine/threonine kinase 1)
- MNX1 (motor neuron and pancreas homeobox 1)
- MOCS3 (molybdenum cofactor synthesis 3)
- MYC (MYC proto-oncogene, bHLH transcription factor)
- NACC2 (NACC family member 2)
- NDUFAF4 (NADH:ubiquinone oxidoreductase complex assembly factor 4)
- NFKBIA (NFKB inhibitor alpha)
- NPY1R (neuropeptide Y receptor Y1)
- NRIP1 (nuclear receptor interacting protein 1)
- P2RX5 (purinergic receptor P2X 5)
- P2RY2 (purinergic receptor P2Y2)
- PANK4 (pantothenate kinase 4 (inactive))
- PCSK7 (proprotein convertase subtilisin/kexin type 7)
- PHACTR4 (phosphatase and actin regulator 4)
- PPP1R10 (protein phosphatase 1 regulatory subunit 10)
- PRKCD (protein kinase C delta)
- PUS1 (pseudouridine synthase 1)
- RARS1 (arginyl-tRNA synthetase 1)
- RBM14 (RNA binding motif protein 14)
- RGS16 (regulator of G protein signaling 16)
- RHOBTB1 (Rho related BTB domain containing 1)
- RIOX1 (ribosomal oxygenase 1)
- ROBO1 (roundabout guidance receptor 1)
- RPUSD2 (RNA pseudouridine synthase domain containing 2)
- RRS1 (regulator of ribosome synthesis 1)
- SACS (sacsin molecular chaperone)
- SEMA4C (semaphorin 4C)
- SERINC5 (serine incorporator 5)
- SHPK (sedoheptulokinase)
- SLC10A3 (solute carrier family 10 member 3)
- SMAD7 (SMAD family member 7)
- SMARCAL1 (SNF2 related chromatin remodeling annealing helicase 1)
- SPATA2L (spermatogenesis associated 2 like)
- ST3GAL1 (ST3 beta-galactoside alpha-2,3-sialyltransferase 1)
- ST6GALNAC2 (ST6 N-acetylgalactosaminide alpha-2,6-sialyltransferase 2)
- SYTL2 (synaptotagmin like 2)
- TBC1D31 (TBC1 domain family member 31)
- TBCC (tubulin folding cofactor C)
- TCEAL1 (transcription elongation factor A like 1)
- TDRD7 (tudor domain containing 7)
- TFRC (transferrin receptor)
- TGIF1 (TGFB induced factor homeobox 1)
- THAP11 (THAP domain containing 11)
- TIMM17B (translocase of inner mitochondrial membrane 17B)
- TRAPPC12 (trafficking protein particle complex subunit 12)
- TRMT1L (tRNA methyltransferase 1L)
- TSEN2 (tRNA splicing endonuclease subunit 2)
- TSKU (tsukushi, small leucine rich proteoglycan)
- TTLL12 (tubulin tyrosine ligase like 12)
- TULP4 (TUB like protein 4)
- TXLNA (taxilin alpha)
- ULK1 (unc-51 like autophagy activating kinase 1)
- WRAP73 (WD repeat containing, antisense to TP73)
- ZMYM3 (zinc finger MYM-type containing 3)
- ZXDC (ZXD family zinc finger C)
